# CPC006 SW948 6H-valdecoxib-177.6

Organism: Homo sapiens
Source: Enrichr library LINCS L1000 Chem Pert
Set type: genes differentially expressed after treatment with a drug or compound
Resource: https://clue.io/

Up-regulated or higher (45):
ZNF646, PPFIBP2, NPHP4, POLR1C, TADA3, ARID4B, NRXN3, NR0B2, ALDOB, SLC29A1, RABEPK, KDM3A, PPIA, TBL1Y, KCNK5, COCH, RGS9, PLXDC1, SOS2, ANGEL2, COL4A3, MCOLN1, KCNJ12, NRXN2, CBLL1,
TACC2, DPYSL4, ASRGL1, IMPDH1, FAM234B, TANC2, LETM1, KIF15, DYNC1LI2, APOE, DHX9, TAX1BP1, ADH5, ARHGAP19, TFCP2, IL17RC, TALDO1, GAPDH, TGFBR2, MVB12B

Down-regulated or lower (28):
ACOT7, AQP1, BARX2, BCAT1, BMP1, C1orf56, CA12, CBFA2T2, CBX8, CCDC15, CDC20, COPZ1, DLGAP1, DNAH3, DSG2, EED, EML3, ETF1, MTCL1, NALF2, NOP14-AS1, NPC1, PHKB, POP4, PRDX2,
SCP2, SPX, XBP1
